Organism: Mus musculus
Source: Enrichr library HDSigDB Mouse 2021
Set type: gene signatures collected for Huntington's disease research
Resource: https://www.hdinhd.org/

Genes (31):
- Ccnh (cyclin H)
- Cdk7 (cyclin dependent kinase 7)
- Crebbp (CREB binding protein)
- Dclre1b (DNA cross-link repair 1B)
- Eme1 (essential meiotic structure-specific endonuclease 1)
- Ep300 (E1A binding protein p300)
- Ercc1 (excision repair cross-complementing rodent repair deficiency, complementation group 1)
- Ercc2 (excision repair cross-complementing rodent repair deficiency, complementation group 2)
- Ercc3 (excision repair cross-complementing rodent repair deficiency, complementation group 3)
- Ercc4 (excision repair cross-complementing rodent repair deficiency, complementation group 4)
- Ercc5 (excision repair cross-complementing rodent repair deficiency, complementation group 5)
- Exo1 (exonuclease 1)
- Fan1 (FANCD2/FANCI-associated nuclease 1)
- Gtf2h1 (general transcription factor II H, polypeptide 1)
- Gtf2h2 (general transcription factor II H, polypeptide 2)
- Gtf2h3 (general transcription factor IIH, polypeptide 3)
- Gtf2h4 (general transcription factor II H, polypeptide 4)
- Gtf2h5 (general transcription factor IIH, polypeptide 5)
- Hmgb1 (high mobility group box 1)
- Mnat1 (menage a trois 1)
- Mus81 (MUS81 structure-specific endonuclease subunit)
- Pcna (proliferating cell nuclear antigen)
- Rpa1 (replication protein A1)
- Rpa2 (replication protein A2)
- Rpa3 (replication protein A3)
- Slx1b (structure-specific endonuclease subunit SLX1B)
- Slx4 (SLX4 structure-specific endonuclease subunit)
- Tcea1 (transcription elongation factor A (SII) 1)
- Tcea2 (transcription elongation factor A (SII), 2)
- Xpa (xeroderma pigmentosum, complementation group A)
- Xpc (xeroderma pigmentosum, complementation group C)

Gene set: Interstrand Crosslinking Step 3: Interstrand Crosslink Unhooking CHDI110
